Gene set: CPC004 VCAP 24H-amoxapine-10.0
Species: Homo sapiens
Database: Enrichr library LINCS L1000 Chem Pert
Set type: genes differentially expressed after treatment with a drug or compound
Resource: https://clue.io/

Up-regulated or higher (26):
- NAXD (NAD(P)HX dehydratase)
- H4C4 (H4 clustered histone 4)
- NUBP2 (NUBP iron-sulfur cluster assembly factor 2, cytosolic)
- PTPRC (protein tyrosine phosphatase receptor type C)
- CHRDL1 (chordin like 1)
- NOTCH1 (notch receptor 1)
- CIZ1 (CDKN1A interacting zinc finger protein 1)
- ARID1A (AT-rich interaction domain 1A)
- DNAJC6 (DnaJ heat shock protein family (Hsp40) member C6)
- GNB5 (G protein subunit beta 5)
- PRY (PTPN13 like Y-linked)
- NRTN (neurturin)
- CLTA (clathrin light chain A)
- ALOX5AP (arachidonate 5-lipoxygenase activating protein)
- PTGDR (prostaglandin D2 receptor)
- ADH5 (alcohol dehydrogenase 5 (class III), chi polypeptide)
- CCNA2 (cyclin A2)
- SPP1 (secreted phosphoprotein 1)
- CLPX (caseinolytic mitochondrial matrix peptidase chaperone subunit X)
- MSH6 (mutS homolog 6)
- MMP1 (matrix metallopeptidase 1)
- EP400 (E1A binding protein p400)
- CBFA2T2 (CBFA2/RUNX1 partner transcriptional co-repressor 2)
- ABL1 (ABL proto-oncogene 1, non-receptor tyrosine kinase)
- CDC14A (cell division cycle 14A)
- DDB2 (damage specific DNA binding protein 2)

Down-regulated or lower (11):
- ADAM22 (ADAM metallopeptidase domain 22)
- ANKRD27 (ankyrin repeat domain 27)
- ARMC8 (armadillo repeat containing 8)
- ATP2B2 (ATPase plasma membrane Ca2+ transporting 2)
- CYLD (CYLD lysine 63 deubiquitinase)
- DCP1A (decapping mRNA 1A)
- DUSP3 (dual specificity phosphatase 3)
- IKBKE (inhibitor of nuclear factor kappa B kinase subunit epsilon)
- LAGE3 (L antigen family member 3)
- OXCT1 (3-oxoacid CoA-transferase 1)
- TGFBR2 (transforming growth factor beta receptor 2)
